Organism: Homo sapiens
Source: Enrichr library L1000 Kinase and GPCR Perturbations
Set type: genes differentially expressed after knockdown, knockout, mutation or overexpression of the named gene
Resource: https://clue.io/

Up-regulated or higher (300):
A4GNT, AANAT, ABHD6, ACTG1, ACTR5, ACVRL1, ADAMTS20, ADARB2, ADRA2B, AFF2, AGBL3, AGRP, AMELX, ANKRD53, ANP32CP, AP4E1, ARHGAP11A, ASB4, ASIC1, ASPHD1, AVPR1A, BCO1, BPESC1, C9orf78, CACNA1G,
CAMK1G, CATR1, CCDC134, CCDC177, CCDC82, CCL7, CCZ1, CDH20, CFAP46, CHAT, CHRM4, CHRNB3, CHRNB4, CHRNE, CNOT6, CNTFR, CRHR2, CRLF2, CRYBA4, CTCF, CYP2D6, DCHS2, DCLK2, DELEC1, DIAPH3,
DIPK2B, DLK2, DLX4, E2F4, EDRF1, EEF1B2, EFCAB6, ELAC1, ENOX1, EPHA1, ESRRB, FAM13C, FBXO4, FBXW10B, FCGR1A, FETUB, FGF6, FNDC11, FOXP3, FRS2, G3BP1, GABRR1, GAD2, GAL3ST1, GAS8-AS1,
GCNT4, GFM1, GLP2R, GM2A, GNRHR, GOLGA6A, GPR132, GPR45, GPR50, GPR75, GPX5, GRIN2B, GRIN2C, GRM6, GTPBP1, GTPBP10, GUCY2F, H3-4, H3C12, H4C1, HCG4B, HCN4, HECW1, HNF1A, HNRNPA3P1,
HR44, HTR7, ID2B, IFNA1, IFNA4, IFNA8, IGHG1, IKZF3, IL12B, IL12RB1, IL19, IL23A, IL25, IL9R, INSL6, INSRR, ITFG2, ITGB1, KANSL3, KCNA10, KCNAB3, KCNV2, KIAA0509, KIAA1654, KIF25-AS1,
KIR2DL3, KIR2DL4, KIR2DS4, KIR3DS1, KLF17P1, KLHL35, KMT2D, KRT8, KRTAP4-7, L3MBTL1, LCOR, LGALS14, LIMK1, LINC00588, LLPH, LMAN1L, LOC100127886, LOC100131510, LOC100131825, LOC100505870, LOC100505960, LOC220077, LOC440792, LRRC3, LRRN2,
LY6G6E, LZTS1, MAGEB3, MAGEB4, MAML3, MAP1A, MAPK4, MATN1, MCPH1, MGC2889, MMP27, MTFR1, MTMR7, MTMR8, MTRF1L, MYCNOS, NAG18, NAT8B, NBR2, NCR3, NDOR1, NEUROD4, NGDN, NMUR1, NOVA2,
NOX3, NPY4R, NPY6RP, NR4A3, NRIP2, NTNG1, NUP42, NUP88, NUS1P3, OCM2, ODAD2, ONECUT1, OR11A1, OR12D3, OR2B2, OR2F1, OR2H1, OR2J2, OR2J3, OR2S2, OR2W1, OR5I1, OR6A2, OR7A17, OR7E19P,
OR7E87P, OSGIN2, P2RX3, P2RX7, PAX2, PAX4, PBOV1, PCDH11X, PCDH11Y, PCDHB17P, PCDHB8, PCDHGA11, PCDHGB6, PDIA2, PDPR, PIWIL2, PKD2L2, PMCH, POLDIP3, POU3F3, POU6F2, PPBPP2, PPIAL4A, PRDM5, PRIM2,
PSG11, PSPN, PTPN22, PTPRJ, R3HCC1L, RAB40A, RAB9BP1, RAD21L1, RAD52, RADX, RBPJL, REEP4, RIC3, RNF32, RORB, RPL10, RPL7, RPS14, RPS16, SARDH, SCAND2P, SCN11A, SEC14L3, SHOX, SIGLEC9,
SLC16A8, SLC25A30, SLC36A1, SLC4A10, SLC66A3, SLC6A7, SMIM2, SPACA1, SPATA31F2P, SRSF1, SSTR1, TAAR2, TAAR5, TACR3, TAS2R13, TAS2R14, TAS2R3, TBC1D2B, TBX5, TECTA, TEX12, TEX13B, THAP9, TLL1, TMEM94,
TMPRSS6, TNFRSF4, TRIM10, TRPM3, TTC21B, TTC33, TUB, URB1, USP29, VHL, WRNIP1, XYLB, ZBTB33, ZBTB40, ZCCHC4, ZFYVE9, ZNF157, ZNF221, ZNF280A, ZNF286A, ZNF335, ZNF41, ZNF440, ZNF80, ZNF81

Down-regulated or lower (300):
ABCG5, ACE, ACRV1, ADAM20, ADAM30, ADAM5, ADCY10, AKAP4, ALKBH4, APBA1, APBB1, APBB2, ARFIP2, ARHGAP33, ARHGEF11, ARHGEF4, ARID5A, ARL4D, ARSD, ASAP3, ATF7, AVP, BAG4, BCL9, BRAF,
BRD7P3, BRSK2, BTBD1, BTK, BTN2A3P, BUD31, C13ORF41, C1orf50, C3orf18, C3orf36, CADPS, CAMK2B, CAMKMT, CC2D1A, CCDC15, CCDC22, CCDC30, CCDC70, CCIN, CD22, CDH9, CEACAM4, CENPB, CEP43, CERNA1,
CHST8, CLDN16, CLTCL1, CMKLR2, CNTNAP3B, COLEC10, COX10, COX4I1, COX5B, CPS1-IT1, CRCP, CRYBB1, CRYGA, CRYGB, CSN2, CTDP1, CYB561, CYLC1, CYP3A4, CYTH3, DDR1-DT, DGCR5, DLGAP2, DMC1, DMPK,
DNASE2B, DNPEP, DRC8, DRD4, DRG2, DSCAM, DSTYK, EGFL7, ENOX2, ERICH1, ETNK2, ETV2, FABP2, FAM110D, FAM162A, FAM182B, FAM204A, FAM224A, FAM3A, FAM66D, FARP2, FASTKD2, FBXO22, FFAR3, FIS1,
FNDC8, FOXC2, FOXE1, FOXN1, FSHB, GABARAPL3, GABRG3, GFRA2, GH2, GML, GNAT1, GNL3LP1, GOLGA2P5, GOLGA8G, GP5, GPATCH3, GPATCH4, GPR137, GRAP, GREB1L, GRIP2, GSTT4, GUCA1A, H1-6, HAND2,
HBB, HCRTR2, HIGD1B, HLA-DRB4, HMGB1, HTR1D, HTR6, IFNW1, IFT70A, IGHMBP2, IGHV5-78, IL5RA, INTS3, ITGB3, ITPR2, KCNA2, KCNH1, KCNK15, KDM1A, KDM4B, KIAA0087, KIFBP, KLF7, KLF8, KPNA6,
KPTN, KRT38, KRTAP5-9, LDLR, LHX3, LOC100128640, LOC100130331, LOC100130741, LOC51145, LOC730227, LOC80054, LRRC37BP1, LRRC75B, MAK, MAN1A2, MAP3K19, MAPK8IP2, MAPRE3, MC2R, MCF2L-AS1, MIER2, MR1, MSH6, MT1X, MTMR10,
MYCT1, MYL10, MYL5, MYO7A, MYOG, NDST1, NDUFAF5, NIN, NOX5, NPHP1, NPR2, NUDT7, OAZ3, ODF1, OPRM1, OR12D2, OR7A10, OR7C1, P2RY1, PAOX, PARN, PCCB, PCDH1, PCDHA6, PCDHB1,
PCDHB11, PCDHB12, PCDHGB5, PDCL, PDE6B, PEX10, PHLDB1, PIAS2, PIK3C3, PLEKHM2, PLPPR2, PMS2P2, PMS2P3, PPIA, PPP3CA, PRDM10, PRKN, PRPS1L1, PRPSAP2, PRSS53, PSG1, PVT1, RARB, RASSF8, RBM48,
RBMS3, RCE1, RHO, RIMS2, RIMS3, RIOX1, RIPPLY3, RNF2, RNF208, RNF24, RPL13A, RPL24, RPS4Y1, RSBN1, RXFP3, SCN4A, SEC22A, SERGEF, SIGLEC7, SIRT4, SLC25A6, SLC28A2, SLC28A3, SLC2A4, SLC4A5,
SLC6A2, SLC7A8, SLC9A7, SMAD2, SMAD4, SMARCAL1, SMG6, SMPD1, SNPH, SNTB2, SNX29, SOCS7, SOX4, SPHK2, SPIDR, SPIN2A, STAG3, TAOK2, TBC1D22A, TBP, TCL6, TCP10L3, TFIP11, TIGD6, TLX1,
TM9SF3, TRAV8-3, TRMO, TRPV5, TSNAX, UBOX5, UCP3, UGP2, UNC13A, USP22, USP5, VEGFB, VEZT, VPS16, VPS50, XIST, YIF1B, ZBTB25, ZBTB7A, ZFP64, ZNF134, ZNF236, ZNF3, ZNF362, ZNF654

Set: CHRM3 knockdown 96h MCF7
